Gene set: Transmembrane Receptors Encoding Genes Enriched In Endothelial Cells PMID25186741
Species: Mus musculus
Database: Enrichr library HDSigDB Mouse 2021
Study: PMID:25186741
Set type: gene signatures collected for Huntington's disease research
Resource: https://www.hdinhd.org/

Genes (19):
Ptprg, Fzd6, Pglyrp1, Sema7a, Acvrl1, Cav1, Plxnd1, Tek, Flt1, Kdr, Adgrl4, Fcgrt, Aplnr, Tfrc, Adgrf5, Ptprb, Lsr, Eng, Tie1
